Organism: Homo sapiens
Source: Enrichr library RNAseq Automatic GEO Signatures Human
Set type: genes differentially expressed between conditions of a GEO RNA-seq study

Up-regulated or higher (250):
CEP170, ANKRD36C, RP11-458I7.1, SERINC2, PDK1, VWC2L, MARCKS, HPCAL1, TAGLN2, KIF14, CYRIA, NDRG1, ADORA3, RIMKLA, HK2, SLAMF8, CLSPN, SUMO1P3, ASPM, CTLA4, CD68, ZNF692, TMSB10, ADPRS, FAP,
FCER1G, RPL27A, CD8A, SH2D2A, VILL, WASHC4, FCGR2A, CSF3R, DOCK10, HJURP, ARHGAP30, ITGB1, CYP2J2, HERC1, PTPRC, CREB3L2, GBP1, PTPRU, RPL4P3, RPS19, MAP4K4, PYHIN1, SLC38A2, ABCA12, SLAMF1,
SOX11, SCD, SNX18P3, MYOC, SEMA6A, RRM2, WASF2, WIPF1, QSOX1, POLR2J2, BHLHE41, FN1, RP11-451F14.1, SNX18P23, DYSF, TRANK1, LDHA, CCRL2, MTND4P26, LYZ, ADM, FOXJ3, FCGR2B, C1orf216, CFAP20DC,
LY9, DOK1, TMIGD3, TPM1, AHNAK, RP11-142L1.3, VEGFA, AC093616.4, CD1D, SLAMF6, PXDN, CD101, C1QB, RUNX3, FCGR3A, FCGR2C, CD53, TMEM222, HSPA7, NR5A2, H6PD, DISC1, TCHH, LSP1, EFHD2,
FTH1P2, EOMES, ARHGAP25, CD84, KRT80, HLA-B, DIRC3, DTL, EGFR, GBP5, PPP1R3C, PFKFB4, TWF2, SDC3, SLC27A3, DHRS9, CD52, AC108463.2, TMEM163, NASP, PITPNB, NLRC4, PTTG1IP, KIF15, CD247,
CENPF, C1QC, HSP90B1, LDLRAD2, CKAP2L, FCGR1A, ARID5A, EIF3FP3, SLC1A4, POU5F1, EXO1, SPARC, DEGS1, PLOD1, GNAI2, HSPG2, SRGAP2D, SIRPA, TBX19, BAZ1A, SLC16A1, CCDC18, DPYSL2, CMTM7, DEPDC1,
UBTFL6, EGLN3, HMOX1, OLFML2B, NIBAN1, NUF2, COXFA4L2, RGS1, CCR5, ANKRD36B, PRPF38B, SNX18P26, PTGES3P1, DGKD, EFNA1, FCMR, ILRUN, GJA4, CD2, RCSD1, PLEKHN1, EHD2, PPFIA4, KIF21B, HLA-DRA,
MAP2, SEMA3F, EPB41, FRRS1, MNMIP1, NCAPH, NBPF15, ENPP3, PHC2, PLEK, PLEKHM2, ARHGAP15, CSF1, NCF2, SIPA1L2, TUBB, GBP4, FGR, GRIK3, OCLM, INPP5D, THEMIS2, TNFRSF1B, ARHGDIB, NBPF8,
CXCR4, BCL11A, TTC1, HLA-E, COL5A2, SHC1, ATF4, IFI16, BCAN, IGFBP3, PTPN22, RBM39, GBP2, CRYAB, SP140L, PLCB1, C1orf162, KASH5, MTND4LP14, UBC, AC159540.14, HSPA6, GNG10, PLEKHO1, XRN2,
VIM, RP3-454G6.2, SLAMF7, CTSS, NRP2, LAX1, ICOS, PFN1P1, CDK18, BUB1, LAPTM5, HTR1F, RCC1, AC067945.3, ERCC5, SERF2, KIAA0408, EBPL, B2M, DET1, IKBKE, VWA1, UTRN, ITGA4, GALNT2

Down-regulated or lower (250):
AC016712.2, AC068724.1, AC069513.1, ACAA1, ACKR2, ACOX2, ACP3, ACY1, ADGRF3, ADH1C, AFM, AGMAT, AKAP19, ALAS1, ALB, ALDH4A1, ALDH6A1, ANGPTL1, ANKRD45, ANXA3, AQP2, ARHGEF38, ARPP21, ASPNAT, ATP1A1,
ATP5F1A, ATP6V1B1, ATP6V1C2, ATP6V1G3, BCHE, BDH1, BMPR1B, BRINP3, BSND, BST1, C3orf85, CAB39, CACNA2D2, CACNB4, CCDC13, CCDC148, CCDC158, CCDC181, CCSER1, CETN4P, CHAC2, CLCNKA, CLCNKB, CLDN16, CNTN3,
COBLL1, COL4A3, COL4A4, COL9A2, COPS9, COXFA4, CPN2, CPXM2, CR2, CRIPTO, CWH43, CYCS, CYP1B1, CYP4X1, CYP8B1, CYS1, DIO1, DIRAS3, DNAI3, DNASE1L3, DNER, DOCK3, EFHD1, EGFEM1P, ERBB4,
ERVMER34-1, ESRRG, ETNPPL, EXOSC7, FABP1, FAM47E, FBXO2, FBXO36, FCAMR, FHIT, FYB2, G6PC1, GABARAPL1, GABRA2, GCSH, GCSHP5, GDF7, GLYCTK, GPD1L, GRB14, GRID2, GUCA1C, HAO2, HFM1, HIBCH,
HIGD1A, HRG, HYAL1, IDI1, IGFBP2, IGSF11, IRF2BPL, KBTBD12, KCNJ10, KCTD8, KMO, KNG1, KRT15, LONRF2, LRRC2, LYPD6, MAN1C1, MAP4K3, MATN3, MCOLN3, MIOX, MOGAT1, MRO, MST1L, MST1P2,
MT-ATP6, MT-ATP8, MT-CO1, MT-CO2, MT-CYB, MT-ND1, MT-ND2, MT-ND3, MT-ND4, MT-ND4L, MT-ND5, MT-ND6, MT1G, MT1H, MTATP6P1, MTATP8P1, MTCH2, MTCO1P12, MTCO1P46, MTCO2P12, MTCO3P12, MTND1P23, MTND2P23, MTND2P28, MTRNR2L10,
MTRNR2L12, MTRNR2L6, MTRNR2L7, MTRNR2L8, NAT8B, NDNF, NDST3, NECTIN4, NEGR1, NIPAL1, NOS1AP, NPHS2, NPM1P41, NR1I3, NRXN1, NSG1, NTNG1, OSBPL6, PABIR3, PAQR7, PARD3B, PCK1, PDHB, PID1, PLA2G4A,
PLCL1, PLD5, PLEKHB2, PPP1R1C, PRDM16, PRDX3, PRMT6, PROM2, PSAT1, PTH1R, PXK, RAB25, RAB3B, RAB6C, RHBG, RP11-33O4.2, RP11-430L17.1, RP11-457K10.2, RP11-480I12.9, RP11-777B9.5, RP4-798A17.5, RP5-875O13.7, RPL31P20, S100A2, SAMD13,
SCD5, SCN11A, SCN2A, SCN7A, SELENBP1, SEMA3B, SEPTIN14P19, SEPTIN3, SFMBT1, SHISA3, SLC19A2, SLC25A12, SLC25A20, SLC25A33, SLC26A6, SLC34A2, SLC38A11, SLC38A3, SLC60A1, SLC9A2, SLC9A4, SPTB, SRARP, SUCLG1, SUCLG2,
SUSD4, SUSD5, SYN2, SYT14, TACR3, TAFA1, TANGO6, TFCP2L1, THRB, TLCD4, TMED11P, TMEM207, TMEM52B, TNNC1, TNNT2, TRIM63, TRNP1, TUBA5P, TVP23A, UGT1A9, UQCC5, VTCN1, ZNF684, ZNF697, ZYG11A

Set: Sequencing Matched Nephrectomy Samples GSE69197 1
Study: GSE69197
